Gene list: GSE111247 14 V 1 TEMOZOLOMIDE HUMAN
Species: Homo sapiens
Database: Enrichr library RummaGEO DrugPerturbations 2025
Study: GSE111247
Set type: genes differentially expressed after treatment with a drug or compound
Resource: https://rummageo.com/

Up-regulated or higher (357):
ABL2, ADAMTS20, ADAMTS6, ADAP1, ADAR, ADPRHL1, AIM2, AMTN, ANGPTL1, ANKRD1, ANLN, AOX1, APOBEC3B, APOL1, APOL3, ATL1, ATP4A, AXL, B2M, BATF2, BDKRB2, BIRC3, BIVM-ERCC5, BMP2, BRCA2,
BRIP1, BST2, C14orf39, C1R, C1S, C20orf141, C3, C3AR1, CALB2, CALR, CALY, CAMK1G, CAV1, CCL2, CCL26, CCL5, CCND1, CCR1, CD163L1, CD274, CD44, CD68, CD82, CDCA5, CDH6,
CEACAM1, CHRNA1, CHURC1-FNTB, CIP2A, CLDN1, CMPK2, CMTR1, COL10A1, COL4A1, COL4A2, COL7A1, CPA4, CPXM1, CSF1, CSRNP1, CTSS, CXCL10, CXCL11, CYP1A1, CYP2J2, DDX60, DDX60L, DENND3, DHX58, DIAPH3,
DKK1, DNAAF19, DTL, DTX3L, DVL1, E2F7, EBI3, EDN1, EIF2AK2, EML1, ENTHD1, EPHB2, EPSTI1, ERLN, ESM1, ETV7, F3, FAM167A, FBXO32, FBXO39, FN1, FOSB, FOSL1, FOXM1, FRMD5,
FRMD6, FRMPD4, FST, FSTL3, FZD4, GADD45B, GBP1, GBP2, GBP4, GBP5, GBX2, GCA, GJA10, GLIPR1, GMNN, GPR39, GRIP2, HAPLN3, HELZ2, HERC5, HERC6, HKDC1, HLA-A, HLA-B, HLA-C,
HLA-E, HLA-F, HLA-G, HMGA1, HRH2, HRNR, HSH2D, ID2, IDO1, IFI16, IFI27, IFI30, IFI35, IFI44, IFI44L, IFI6, IFIH1, IFIT1, IFIT2, IFIT3, IFIT5, IFITM1, IFITM3, IFNB1, IFNL1,
IFNL2, IFNL3, IGFBP6, IL11, IL12RB1, IL4I1, IL7R, INHBA, INHBE, IRAK2, IRF7, IRF9, ISG15, ITGA3, ITGA5, ITGBL1, KCNQ4, KIAA1217, KIF6, KLF10, KLF4, KRT16, KRT80, LAMB3, LAMC2,
LAP3, LAPTM5, LCE5A, LGALS3BP, LGALS9, LIMA1, LONP1, LPXN, LRRN3, LTA, LTBP3, LY6E, LYPD1, MAGEA2, MASTL, MCAM, MCF2L, MCM8, MEGF6, MLKL, MMP13, MUSK, MX1, MX2, NAV3,
NCAPH, NCOR2, NEDD1, NEURL3, NFATC2, NFE2L3, NGFR, NKAIN1, NKX3-1, NLRC5, NOX3, NPTX1, NR1D1, NUAK2, OAS1, OAS2, OAS3, OASL, OTOF, PAQR5, PARP12, PARP14, PARP9, PATL2, PCDH1,
PDCD1LG2, PDGFB, PDIA4, PDZRN3, PERM1, PFKFB4, PILRA, PINLYP, PLA2G4C, PLAAT4, PLAT, PLAU, PLAUR, PLCG2, PLEKHA4, PLSCR1, PMAIP1, PML, PMP22, PNPT1, POLA2, POLK, POLR1G, PORCN, POU2F2,
PPM1K, PSMB8, PSMB9, PSMC3IP, PSME2, PTGES, PTGS2, PVR, RAB11FIP1, RAD51AP1, RAET1L, RASGRP3, RFC3, RHOXF2, RIGI, RIPK2, RND1, RND3, ROBO4, ROS1, RRAD, RSAD2, RTKN2, RTL9, RTP4,
RXRG, S100A2, SAMD9, SAMD9L, SAMHD1, SCN3A, SEC14L2, SEC14L3, SEC16B, SECTM1, SEMA3A, SEMA3D, SERPINE1, SGK1, SH3D19, SKAP1, SLAMF7, SLC14A1, SLC15A3, SLC16A6, SLC1A3, SLC25A28, SLIT2, SNAPC1, SP100,
SP8, SPAG17, SPANXA2, SPANXB1, SPARC, SPATS2L, SPOCD1, STARD13, STAT1, STAT2, SUV39H1, TBC1D3K, TDRD7, TENT5A, TFPI2, TGM2, THEMIS2, TIMP3, TLR3, TMEM158, TMEM229B, TMEM244, TNF, TNFAIP3, TNFAIP6,
TNFRSF12A, TNFRSF9, TNFSF10, TPM1, TPTEP2-CSNK1E, TRAF1, TRANK1, TRIM14, TRIM21, TRIM22, TRIM25, TRIM5, TRIM69, TRIP13, TRMT44, TXNIP, UBE2L6, UBXN10, UCN2, USP18, VCAM1, VDR, VEGFC, WNT10B, WNT7B,
XAF1, XDH, XIRP1, ZBTB32, ZC3HAV1, ZNFX1, ZWINT

Down-regulated or lower (344):
SDC2, EEF1A1, SBSPON, DLEC1, TRIM2, SLC25A1, SCAND1, RNPEPL1, SLC16A13, TNNI3, RCAN3, SPON1, BOK, MYORG, FGF10, REEP6, WNT4, ENPP2, STON1, ARB2A, PMEPA1, MAGED1, FASN, DDAH2, LGR6,
CYP51A1, TVP23C-CDRT4, INSIG1, PLEKHB1, RGS7BP, IGSF3, COL23A1, SLC29A4, DHCR24, IDH1, ANXA4, SNTB1, RABAC1, B4GALNT1, TNFRSF18, PAPSS2, MCRIP1, SYT17, MOGAT2, DPYSL2, CD9, TSPAN7, CDK19, NEO1, SMAD9,
KIAA0232, C11orf21, SLC7A11, PIK3R2, SERINC5, MTURN, TMEM170B, JOSD2, MXD4, MMP12, DDIT4, SLC26A2, SESN3, KLF2, CMKLR2, NQO1, LGALS3, PTPRN2, SOX18, SMPDL3B, XYLT1, TLE2, ASAP3, SLC2A6, MMP14,
TKT, NISCH, SLC48A1, CHRD, LRP12, CYBA, USP22, TUBB3, NLGN4X, ZDHHC2, SV2A, TPT1, RNASE4, LRRC75B, MUSK, MSMO1, DGKI, SQLE, CHMP2A, ERMN, NEK8, ADAMTS15, ITGB4, FDPS, HHIP,
ISYNA1, CERK, PLA2G3, CMTM4, C1QTNF1, BSPH1, ATP8A2, LGR4, RAB11FIP4, PTCH1, ALDH1A3, OLFML2A, MMP11, KRT3, LYNX1, ECH1, FLRT3, COL11A1, ARHGAP9, SHISA4, FTH1, PRKCA, ANTXR1, ELAPOR1, KCTD12,
SCD, MAGEA2B, FTL, SLC4A11, DEPTOR, SEL1L3, LAMA4, VWA5B2, MPZ, DSTN, NIBAN1, ZCCHC24, RPRM, SACK1H, PROS1, PCDHB16, VIM, CHST2, GLTP, BCAT1, SOSTDC1, SCN1A, DEPP1, PYCR1, CEND1,
CHD6, DOCK11, GPR162, EDIL3, PCYT2, FMNL3, CORIN, CRIP2, IDI1, INKA2, SPIRE2, NKX2-8, VCAN, ID3, SEMA3G, FREM1, HIP1R, TRIB2, RASD1, HMOX1, GSN, TXNRD1, SCUBE3, MISP3, TMC1,
TRAPPC6A, COL21A1, LPGAT1, IBSP, HCN3, FKBP8, GDF15, ZNF219, TUB, TIAM1, ABLIM1, ABCA7, PRTN3, LUM, IGF1, CDH5, OLFM1, RBM38, BBLN, ACSS2, HMGCS1, MAGED4, DIPK2A, FABP3, TP53INP1,
LDLR, H3-3B, CALU, RASGEF1A, EFHD1, CLDN22, PFKL, RNF187, SCARF2, FADS2, ARF5, CAPN9, TPD52L1, OLFM4, PCYOX1, PCP4L1, SLC17A5, CADPS, TMEM191B, MOB3B, HOMER2, PAFAH1B3, SLC29A2, CELSR2, HMGCR,
RIMS3, AHNAK, SH3PXD2B, GSK3B, SCD5, SERF2, DBN1, TLCD2, ELSPBP1, LMBR1, MFSD6, TM7SF2, RTN4R, NEBL, ANG, CA5B, ENTREP3, KDELR3, LTBP4, ZFP36L1, CHST6, NACAD, RGS19, JUP, SLC2A10,
ITPRIPL2, STOML3, NFASC, NUDT8, SLC25A10, FOS, APOL4, RAB31, ITGAV, GPM6B, TFF3, CTNNB1, SORCS3, RALGPS1, SMIM14, SH3BP5, NT5DC2, ZBTB7C, FDFT1, ARPC1B, UNC5B, RTN4, NDST3, MATN2, PSD3,
ATF4, AGAP1, TMEM8B, SLC75A1, OPLAH, SERPINI1, TDRD9, SYNGR1, HDAC4, SRRM3, AIF1L, GFRA1, PDK3, AKR1B10, MAGED2, MAP3K20, SREBF1, EPHX1, FARP1, PCSK9, SLC25A29, TP53INP2, ARL6IP5, RASL11A, PSAT1,
CLIC4, COL14A1, RNF144B, ACLY, RAB43, MAP6D1, SOAT2, PCDHA10, IGFBP5, F11R, AKR1C1, MVD, KLHL36, KIF20A, VAT1, AMER2, DAG1, UBL4A, VGLL4, SLC25A6, MIB2, DDR1, ALKBH7, DDR2, ABCA2,
MARCHF2, TSPO, UTP14C, FLNA, GPRC5C, SYNGR3, PLEKHS1, PANX2, MAP4K2, CLIC5, PHOSPHO1, OLFML2B, STMN2, MFAP2, DHCR7, CORO1B, FAM187A, DIO2, MEGF8
